Organism: Homo sapiens
Source: Harmonizome dataset LINCS L1000 CMAP CRISPR Knockout Consensus Signatures
Set type: gene perturbation
Association: gene-gene associations by differential expression of gene A following perturbation of gene B
Measurement: gene expression by L1000 assay

Increased expression (248):
CXCL10, PLK2, MAP7, HTRA1, BASP1, CFB, IFI44L, TNFSF10, CXCL11, SSBP2, CTSD, TFPI2, IFI6, IPO13, IFIT1, TPSAB1, GNAS, PTK2B, AZGP1, WDR7, IDO1, APOD, GPNMB, RSAD2, IFI27,
NUPR1, JCHAIN, MX1, CXCL9, RPS4Y1, KRT7, FIS1, KAZN, RNASE1, COG7, OAS2, PHLDA2, HERC6, H1-2, OAS3, ZNF91, ADAMTS1, PTGER4, FOLR1, GADD45A, IFIT3, UBE2L6, PDGFC, SCGB2A1, DNAJA3,
FTH1, KCNS3, SH3BGRL, CASP10, MMP7, ISG15, TM4SF1, DEPTOR, CLU, SEMA3C, CYP1B1, CHI3L1, H2BC5, NCDN, CRYAB, EIF5A, SCGB1D2, TGFBI, SLC44A4, RND3, TM9SF3, AQP3, SGK1, CD38, IER5,
SFRP4, CP, IRF7, MLLT3, HBD, PLD3, GPX3, SOD2, SQSTM1, TENT5A, GPRC5A, FKBP11, AKR1C2, ADIRF, LDOC1, MAST4, NT5E, CLGN, ARMCX1, PXDC1, TLE5, BEX4, EFNB2, STAT1, DCN,
MT1E, SERPINE2, PLAAT4, BAZ2B, AMIGO2, CCND3, SCGB2A2, NPY, GGT1, CLDN3, WASL, NKX3-1, PMP22, SAT1, CLDN4, ARL4C, MAN1C1, TUFT1, CTSK, IL7R, RBPMS, AKR1C1, UCHL1, KIF5B, IFI44,
KYNU, TNFRSF12A, GUCY1B1, SNAI2, ST18, VAV3, NEU1, S100A8, DUSP5, SIK1, LY6E, H2BC12, EMP3, ZNF264, SMARCA2, PIP, VEGFC, PRSS8, CYP4B1, DNAJC12, LMNA, MSLN, PDGFRA, TRIB2, BIK,
ARHGEF3, MANSC1, FRMD4B, ZBED2, CDKN1A, FXYD3, PERP, LCN2, INPP4B, ENC1, AKR1B1, GALNT7, CD9, H2AC8, ARHGAP22, RPS27L, AUTS2, ALDH7A1, H2BC21, IRF9, IFIT5, SYNGR3, IFIH1, METRN, OAS1,
EHF, IRS2, PHACTR2, GALNT14, HDAC9, KCND3, TENT5C, SCG5, C2, TRIP6, PARP12, TXLNA, RGS16, PNMA8A, GALNT1, CPSF4, KRT14, MEIS2, DCLK1, KLF10, TRIM22, NME4, PIEZO1, EPHX1, ZNF512B,
TBC1D9, LGALS1, TOX3, PKM, CHST1, SPINK2, NAPA, GAS1, HMOX1, FN1, MX2, GNG11, DEPP1, AREG, TIMP1, ECM1, HLA-DQA1, SMAD7, MT1M, PPL, ITGAV, APOC1, TLK2, RNF19B, MT1G,
VLDLR, ING3, GRIA2, PIK3CA, SYT1, TRIM29, NXN, TBC1D9B, XAF1, PEG10, BCL7B, QDPR, KRAS, RTP4, LBH, CDR2L, TRAPPC6A, PIGR, ARHGEF2, SLC7A8, OTUD4, STK26, ITGB4

Decreased expression (249):
ZDHHC6, LY6D, SPINK5, IMPA2, UBE2E3, SIRT3, DKK1, LGALS13, POSTN, MSX1, HS2ST1, GPC3, PTGER3, ATP6V1D, SPINK1, SERPINB9, CDCA4, SELENOP, PSAT1, IL1R2, HAL, MAGEA3, NQO2, POLE2, SPC25,
MYBPC1, AURKB, OIP5, G0S2, OLFM1, MYBL2, ACADM, DLGAP5, CLDND1, MATN2, GSTA1, RUVBL1, MAGEA12, SAXO6, CYP3A5, GOLM1, S100A10, MPO, NFATC3, TGFB3, DMTF1, MRPL19, CALCA, SORL1, SLURP1,
APOBEC3A, SET, KRT1, PXMP2, EXOC5, ACOT7, RAD51AP1, GAPDH, LCP1, FERMT1, S100A7, GRB14, TTN, COL1A2, NUSAP1, PRKCA, MTARC2, PSMA1, SRSF6, PNN, ASF1B, YEATS4, MXI1, BRCA1, GINS2,
SERPINB4, TFDP1, MKI67, CDCA3, LORICRIN, PCSK5, MBD1, PRDX2, RHOA, CPOX, TMEM38B, DSG1, DMD, ATP1A2, NHERF1, AGT, RNASEH2A, NDC80, RBBP7, TFF3, FZD5, FOXF1, MTUS1, ME2, HEY2,
NUDT21, KIF18A, CD200, RWDD3, LTBP1, PXDN, LGALS4, ACYP1, GYG2, SPAG5, ALDH1A2, ACSL5, EIF2S3, CALML4, GATM, ASCL1, ALDH2, ETS1, S100P, PTCH1, HSDL2, MGP, ESD, TRAPPC2, SF3B1,
TFRC, BMP2, SRSF1, IL17RB, CCNE2, ZDHHC17, RBM39, SDHD, KRT2, HOXB7, CDA, EZR, LPCAT1, MYL2, IRF8, PSMC3, KIF20A, CYP2C18, FOXO1, GDI2, ST3GAL6, SLC47A1, TIA1, PDZK1, ACTA1,
FABP7, ALDH5A1, NUP85, ARL14, HOXC6, NUTF2, TCEA1, NHS, GEMIN2, PUF60, TNNC1, SYNM, B4GALT6, DNMT3A, FBXO5, CCKBR, GLO1, CNTN1, EDNRB, CALML3, ANKS1B, LRRFIP1, TRH, GSTA4, VPS72,
LMNB1, RHCG, PSMB3, TMEM176B, FGFR1, SDC2, FUBP1, LIG1, DICER1, MDFIC, TFF1, EGLN3, ARID4A, SULT1C2, IFT52, IDE, E2F8, CYP26B1, SPRR2B, ARG1, IPO5, PLCG1, PDE6D, TSPAN3, HILPDA,
MS4A1, BCAR3, ACTG2, AGTPBP1, DIP2C, SERPINB3, MTMR11, SMCHD1, MST1, PMCH, FHL1, PCOLCE, PSMD10, STX10, CDKN2C, SORD, CHEK1, BEX1, NT5DC2, NCAPG, HAPLN1, KLF6, GSTM2, C11orf58, CSRP3,
SLC35E2B, AKTIP, FABP1, POU4F1, CD93, HSPD1, PODXL, ANXA3, GLMN, C4BPB, ZNF516, ADGRG2, PIP4K2B, VTI1B, KIF15, CA2, TAF1D, SORBS1, INHBB, SLC16A5, ARHGAP32, DHRS3, TPX2, COL3A1

Gene list: NR4A2
nuclear receptor subfamily 4, group A, member 2. This gene encodes a member of the steroid-thyroid hormone-retinoid receptor superfamily. The encoded protein may act as a transcription factor. Mutations in this gene have been associated with disorders related to dopaminergic dysfunction, including Parkinson disease, schizophernia, and manic depression. Misregulation of this gene may be associated with rheumatoid arthritis. Alternatively spliced transcript variants have been described, but their biological validity has not been determined. [provided by RefSeq, Jul 2008] (NCBI Entrez Gene Database, 4929)
Link: https://ncbi.nlm.nih.gov/gene/4929
